Organism: Homo sapiens
Source: Harmonizome dataset Tahoe Therapeutics Tahoe 100M Perturbation Atlas
Set type: drug perturbation
Association: gene-drug perturbation associations by differential expression of gene following drug perturbation
Measurement: gene expression by RNA-seq

Increased expression (100):
VCL, PDE4B, CPED1, B3GALT1, HSP90B1, HSPA5, EGFR, TJP1, RBMS3, ANXA1, SOX6, INPP4B, LPP, SCD, TNFRSF11B, P4HB, PDGFC, CRIM1, RRBP1, TAS2R14, BMP2K, EIF3A, HDAC9, ZEB1, NCEH1,
FLNB, RSRC2, KIF5B, NPAS2, RBM39, ENOX1, CEP95, TMEM65, MYOF, EVI5, HSP90AB1, GOLGA4, NFAT5, SMNDC1, PYGB, NBEA, EEF1A1, SLC5A3, CANX, MKI67, CACNB4, ANKRD17, FOXP1, OGA, PHF3,
TMF1, NEBL, SLC38A2, SAMD4A, NT5C2, NARS1, PUM3, TGFBR3, FNBP4, TM9SF3, MYO5A, FHAD1, CAMKMT, MICAL2, IQGAP1, ZNF608, TMEM39A, GOLGB1, ARL6IP1, EZR, GLI2, HNRNPC, HMGB2, HADHA, KLF6,
NPM1, LMCD1, CALR, SF3B1, FAM114A1, CDK13, SET, RPS2, PLXNA1, ZC3H11A, EFNA5, NDE1, SLC1A3, CHD1, PPP1R15A, ZFC3H1, HEG1, SEPTIN11, PRPF38B, GALNT5, CTNNA1, FBXO34, UNC13A, ANLN, IRX2

Decreased expression (100):
- GAPDH (glyceraldehyde-3-phosphate dehydrogenase)
- PKM (pyruvate kinase M1/2)
- TPT1 (tumor protein, translationally-controlled 1)
- ACTG1 (actin gamma 1)
- RPS23 (ribosomal protein S23)
- POTEF (POTE ankyrin domain family member F)
- ERO1A (endoplasmic reticulum oxidoreductase 1 alpha)
- RPS8 (ribosomal protein S8)
- TMSB10 (thymosin beta 10)
- RPL31 (ribosomal protein L31)
- PABPC1 (poly(A) binding protein cytoplasmic 1)
- PFN1 (profilin 1)
- B2M (beta-2-microglobulin)
- RPS13 (ribosomal protein S13)
- RPL32 (ribosomal protein L32)
- RPL19 (ribosomal protein L19)
- RPL35A (ribosomal protein L35a)
- RPLP1 (ribosomal protein lateral stalk subunit P1)
- RPL8 (ribosomal protein L8)
- RPL11 (ribosomal protein L11)
- S100A9 (S100 calcium binding protein A9)
- HSP90AA1 (heat shock protein 90 alpha family class A member 1)
- IFI16 (interferon gamma inducible protein 16)
- RPS11 (ribosomal protein S11)
- GARS1 (glycyl-tRNA synthetase 1)
- ENO2 (enolase 2)
- MT2A (metallothionein 2A)
- RPL5 (ribosomal protein L5)
- RPL28 (ribosomal protein L28)
- RPS25 (ribosomal protein S25)
- RPS19 (ribosomal protein S19)
- PTMA (prothymosin alpha)
- RPS15 (ribosomal protein S15)
- RPS6 (ribosomal protein S6)
- PRDX2 (peroxiredoxin 2)
- RPLP2 (ribosomal protein lateral stalk subunit P2)
- UBC (ubiquitin C)
- RPS29 (ribosomal protein S29)
- MKLN1 (muskelin 1)
- ZNF292 (zinc finger protein 292)
- HSPB1 (heat shock protein family B (small) member 1)
- RPL37A (ribosomal protein L37a)
- S100A6 (S100 calcium binding protein A6)
- CCNL1 (cyclin L1)
- FTL (ferritin light chain)
- PCBP2 (poly(rC) binding protein 2)
- RPS5 (ribosomal protein S5)
- RPLP0 (ribosomal protein lateral stalk subunit P0)
- ECT2 (epithelial cell transforming 2)
- EIF1 (eukaryotic translation initiation factor 1)
- RPL12 (ribosomal protein L12)
- RTN4 (reticulon 4)
- RPS21 (ribosomal protein S21)
- PGK1 (phosphoglycerate kinase 1)
- S100A10 (S100 calcium binding protein A10)
- ENO1 (enolase 1)
- NAMPT (nicotinamide phosphoribosyltransferase)
- PHIP (PHIP subunit of CUL4-Ring ligase complex)
- ZNF609 (zinc finger protein 609)
- DLG1 (discs large MAGUK scaffold protein 1)
- AKAP9 (A-kinase anchoring protein 9)
- OLA1 (Obg like ATPase 1)
- ATP5F1E (ATP synthase F1 subunit epsilon)
- LOC112694756 (uncharaterized LOC112694756)
- USP3 (ubiquitin specific peptidase 3)
- KMT2E (lysine methyltransferase 2E (inactive))
- ELF2 (E74 like ETS transcription factor 2)
- MINDY2 (MINDY lysine 48 deubiquitinase 2)
- S100A4 (S100 calcium binding protein A4)
- SEPTIN7 (septin 7)
- RPL36 (ribosomal protein L36)
- EIF4G2 (eukaryotic translation initiation factor 4 gamma 2)
- WSB1 (WD repeat and SOCS box containing 1)
- ZNF638 (zinc finger protein 638)
- IMMP2L (inner mitochondrial membrane peptidase subunit 2)
- RABGAP1L (RAB GTPase activating protein 1 like)
- CTNNB1 (catenin beta 1)
- RPS12 (ribosomal protein S12)
- ZMYM2 (zinc finger MYM-type containing 2)
- KDM3A (lysine demethylase 3A)
- MAP1LC3B (microtubule associated protein 1 light chain 3 beta)
- SERPINB1 (serpin family B member 1)
- DIAPH2 (diaphanous related formin 2)
- BCAS3 (BCAS3 microtubule associated cell migration factor)
- EIF4A1 (eukaryotic translation initiation factor 4A1)
- PDPK1 (3-phosphoinositide dependent protein kinase 1)
- RPL9 (ribosomal protein L9)
- MAP4K5 (mitogen-activated protein kinase kinase kinase kinase 5)
- TBK1 (TANK binding kinase 1)
- FAM13A (family with sequence similarity 13 member A)
- EIF4A2 (eukaryotic translation initiation factor 4A2)
- RPL38 (ribosomal protein L38)
- BCKDHB (branched chain keto acid dehydrogenase E1 subunit beta)
- S100A11 (S100 calcium binding protein A11)
- ABCA5 (ATP binding cassette subfamily A member 5)
- PFKFB4 (6-phosphofructo-2-kinase/fructose-2,6-biphosphatase 4)
- RICTOR (RPTOR independent companion of MTOR complex 2)
- SSBP2 (single stranded DNA binding protein 2)
- FAM162A (family with sequence similarity 162 member A)
- DSTN (destrin, actin depolymerizing factor)

Gene list: Verteporfin_SNU-1
Verteporfin perturbation in SNU-1 cell line (Tahoe Therapeutics)
